Organism: Homo sapiens
Source: Harmonizome dataset LINCS L1000 CMAP Signatures of Differentially Expressed Genes for Small Molecules
Set type: small molecule perturbation
Association: gene-small molecule associations by differential expression of gene following small molecule perturbation
Measurement: gene expression by L1000 assay

Increased expression (84):
- 1060P11.3
- A2M (alpha-2-macroglobulin)
- ADA (adenosine deaminase)
- ADH1B (alcohol dehydrogenase 1B (class I), beta polypeptide)
- AMIGO2 (adhesion molecule with Ig like domain 2)
- ARHGAP29 (Rho GTPase activating protein 29)
- ARMCX1 (armadillo repeat containing X-linked 1)
- ARMCX2 (armadillo repeat containing X-linked 2)
- BEX4 (brain expressed X-linked 4)
- BSG (basigin (Ok blood group))
- CALD1 (caldesmon 1)
- CAMK2N1 (calcium/calmodulin dependent protein kinase II inhibitor 1)
- CASP1 (caspase 1)
- CAV1 (caveolin 1)
- CCND2 (cyclin D2)
- CD2AP (CD2 associated protein)
- CD44 (CD44 molecule (IN blood group))
- CD46 (CD46 molecule)
- CNN3 (calponin 3)
- CPB1 (carboxypeptidase B1)
- CXCL10 (C-X-C motif chemokine ligand 10)
- CXCL11 (C-X-C motif chemokine ligand 11)
- CXCR4 (C-X-C motif chemokine receptor 4)
- CYP1B1 (cytochrome P450 family 1 subfamily B member 1)
- DEPTOR (DEP domain containing MTOR interacting protein)
- DUSP5 (dual specificity phosphatase 5)
- EREG (epiregulin)
- GNA15 (G protein subunit alpha 15)
- GSDMB (gasdermin B)
- GUCY1A1 (guanylate cyclase 1 soluble subunit alpha 1)
- GUCY1B1 (guanylate cyclase 1 soluble subunit beta 1)
- GUSBP11 (GUSB pseudogene 11)
- H1-2 (H1.2 linker histone, cluster member)
- H2AC6 (H2A clustered histone 6)
- HLA-DQA1 (major histocompatibility complex, class II, DQ alpha 1)
- HMGN4 (high mobility group nucleosomal binding domain 4)
- HOXB2 (homeobox B2)
- HSPA6 (heat shock protein family A (Hsp70) member 6)
- IFI16 (interferon gamma inducible protein 16)
- IFIH1 (interferon induced with helicase C domain 1)
- IFNAR1 (interferon alpha and beta receptor subunit 1)
- IGKC (immunoglobulin kappa constant)
- IGL (immunoglobulin lambda locus)
- IGLL3P (immunoglobulin lambda like polypeptide 3, pseudogene)
- INSIG1 (insulin induced gene 1)
- IPO13 (importin 13)
- JCHAIN (joining chain of multimeric IgA and IgM)
- LPAR6 (lysophosphatidic acid receptor 6)
- LYN (LYN proto-oncogene, Src family tyrosine kinase)
- MAN1A1 (mannosidase alpha class 1A member 1)
- MFAP5 (microfibril associated protein 5)
- MMD (monocyte to macrophage differentiation associated)
- MPZL2 (myelin protein zero like 2)
- MSN (moesin)
- MYBL1 (MYB proto-oncogene like 1)
- MYO1D (myosin ID)
- NT5E (5'-nucleotidase ecto)
- NVL (nuclear VCP like)
- OAT (ornithine aminotransferase)
- PAFAH1B1 (platelet activating factor acetylhydrolase 1b regulatory subunit 1)
- POU2AF1 (POU class 2 homeobox associating factor 1)
- PRKCI (protein kinase C iota)
- PRPF40A (pre-mRNA processing factor 40A)
- PSMF1 (proteasome inhibitor subunit 1)
- RAB38 (RAB38, member RAS oncogene family)
- RCBTB2 (RCC1 and BTB domain containing protein 2)
- RGS1 (regulator of G protein signaling 1)
- RHOB (ras homolog family member B)
- RNASE1 (ribonuclease A family member 1, pancreatic)
- SAT1 (spermidine/spermine N1-acetyltransferase 1)
- SHB (SH2 domain containing adaptor protein B)
- SLC5A3 (solute carrier family 5 member 3)
- SPON2 (spondin 2)
- SST (somatostatin)
- ST6GAL1 (ST6 beta-galactoside alpha-2,6-sialyltransferase 1)
- STAT3 (signal transducer and activator of transcription 3)
- TBC1D9 (TBC1 domain family member 9)
- TDO2 (tryptophan 2,3-dioxygenase)
- TNFRSF17 (TNF receptor superfamily member 17)
- TPD52 (tumor protein D52)
- TPST2 (tyrosylprotein sulfotransferase 2)
- TRIM13 (tripartite motif containing 13)
- UBE2L6 (ubiquitin conjugating enzyme E2 L6)
- XIST (X inactive specific transcript)

Decreased expression (42):
- ANK3 (ankyrin 3)
- CALM1 (calmodulin 1)
- CCL18 (C-C motif chemokine ligand 18)
- CFD (complement factor D)
- CLTB (clathrin light chain B)
- CRISPLD2 (cysteine rich secretory protein LCCL domain containing 2)
- CSGALNACT1 (chondroitin sulfate N-acetylgalactosaminyltransferase 1)
- DKK1 (dickkopf Wnt signaling pathway inhibitor 1)
- DPYSL2 (dihydropyrimidinase like 2)
- E2F2 (E2F transcription factor 2)
- FABP5 (fatty acid binding protein 5)
- FOLR1 (folate receptor alpha)
- FOSB (FosB proto-oncogene, AP-1 transcription factor subunit)
- HOMER1 (homer scaffold protein 1)
- HOXC10 (homeobox C10)
- HOXC6 (homeobox C6)
- HSPB8 (heat shock protein family B (small) member 8)
- IKZF1 (IKAROS family zinc finger 1)
- KLK11 (kallikrein related peptidase 11)
- LPL (lipoprotein lipase)
- MAP4K4 (mitogen-activated protein kinase kinase kinase kinase 4)
- NFATC1 (nuclear factor of activated T cells 1)
- NPR3 (natriuretic peptide receptor 3)
- PAN2 (poly(A) specific ribonuclease subunit PAN2)
- PCDH9 (protocadherin 9)
- PEBP1 (phosphatidylethanolamine binding protein 1)
- PIP (prolactin induced protein)
- PTGDS (prostaglandin D2 synthase)
- RHOBTB3 (Rho related BTB domain containing 3)
- RPL27A (ribosomal protein L27a)
- RPS11 (ribosomal protein S11)
- RPS4Y1 (ribosomal protein S4 Y-linked 1)
- S100P (S100 calcium binding protein P)
- SET (SET nuclear proto-oncogene)
- SLC27A2 (solute carrier family 27 member 2)
- SLC7A11 (solute carrier family 7 member 11)
- STC2 (stanniocalcin 2)
- SYNM (synemin)
- TCN1 (transcobalamin 1)
- TENT5A (terminal nucleotidyltransferase 5A)
- TFPI (tissue factor pathway inhibitor)
- TGFBR2 (transforming growth factor beta receptor 2)

Gene list: BRD-K19796430_LDE225 (NVP-LDE225)_MCF7_6.0_h_10.0_um
